Organism: Homo sapiens
Source: Enrichr library HDSigDB Human 2021
Set type: gene signatures collected for Huntington's disease research
Resource: https://www.hdinhd.org/

Genes (131):
- NTM (neurotrimin)
- GALNT17 (polypeptide N-acetylgalactosaminyltransferase 17)
- DYM (dymeclin)
- ANKRD50 (ankyrin repeat domain 50)
- SRGAP1 (SLIT-ROBO Rho GTPase activating protein 1)
- GDPD5 (glycerophosphodiester phosphodiesterase domain containing 5)
- CTAGE4 (CTAGE family member 4)
- DROSHA (drosha ribonuclease III)
- RGS8 (regulator of G protein signaling 8)
- HLF (HLF transcription factor, PAR bZIP family member)
- SLC1A1 (solute carrier family 1 member 1)
- BTBD8 (BTB domain containing 8)
- G6PD (glucose-6-phosphate dehydrogenase)
- GRK5 (G protein-coupled receptor kinase 5)
- PLXDC1 (plexin domain containing 1)
- SETD3 (SET domain containing 3, actin N3(tau)-histidine methyltransferase)
- ELMO2 (engulfment and cell motility 2)
- ATP2A2 (ATPase sarcoplasmic/endoplasmic reticulum Ca2+ transporting 2)
- LRRC20 (leucine rich repeat containing 20)
- RASIP1 (Ras interacting protein 1)
- ADORA1 (adenosine A1 receptor)
- ABCC8 (ATP binding cassette subfamily C member 8)
- LRRN2 (leucine rich repeat neuronal 2)
- OSBPL2 (oxysterol binding protein like 2)
- RTN4RL1 (reticulon 4 receptor like 1)
- RHOQ (ras homolog family member Q)
- CTAGE15 (CTAGE family member 15)
- UBQLN1 (ubiquilin 1)
- LRRK1 (leucine rich repeat kinase 1)
- SCRN3 (secernin 3)
- TEX2 (testis expressed 2)
- TMEM164 (transmembrane protein 164)
- WBP4 (WW domain binding protein 4)
- TPD52L1 (TPD52 like 1)
- TSPAN12 (tetraspanin 12)
- INPP5A (inositol polyphosphate-5-phosphatase A)
- DDX24 (DEAD-box helicase 24)
- CACNG2 (calcium voltage-gated channel auxiliary subunit gamma 2)
- AMIGO2 (adhesion molecule with Ig like domain 2)
- TTC19 (tetratricopeptide repeat domain 19)
- PDP1 (pyruvate dehydrogenase phosphatase catalytic subunit 1)
- MICAL2 (microtubule associated monooxygenase, calponin and LIM domain containing 2)
- CA7 (carbonic anhydrase 7)
- OSBPL3 (oxysterol binding protein like 3)
- GRM4 (glutamate metabotropic receptor 4)
- ENO1 (enolase 1)
- CLDN12 (claudin 12)
- CASQ2 (calsequestrin 2)
- ADRA2B (adrenoceptor alpha 2B)
- WNT4 (Wnt family member 4)
- RASSF3 (Ras association domain family member 3)
- PRICKLE1 (prickle planar cell polarity protein 1)
- LRRFIP2 (LRR binding FLII interacting protein 2)
- STAU2 (staufen double-stranded RNA binding protein 2)
- CD93 (CD93 molecule)
- SEMA7A (semaphorin 7A (JohnMiltonHagen blood group))
- ELMO1 (engulfment and cell motility 1)
- DAGLA (diacylglycerol lipase alpha)
- PLCH2 (phospholipase C eta 2)
- LYNX1 (Ly6/neurotoxin 1)
- PIM1 (Pim-1 proto-oncogene, serine/threonine kinase)
- EML1 (EMAP like 1)
- ICMT (isoprenylcysteine carboxyl methyltransferase)
- SLC25A37 (solute carrier family 25 member 37)
- JAK3 (Janus kinase 3)
- THBD (thrombomodulin)
- SLC38A3 (solute carrier family 38 member 3)
- SLC11A2 (solute carrier family 11 member 2)
- CTAGE9 (CTAGE family member 9)
- EGFEM1P (EGF like and EMI domain containing 1, pseudogene)
- USP16 (ubiquitin specific peptidase 16)
- SEPTIN3 (septin 3)
- WWC1 (WW and C2 domain containing 1)
- RGS7 (regulator of G protein signaling 7)
- ERGIC1 (endoplasmic reticulum-golgi intermediate compartment 1)
- NPC1L1 (NPC1 like intracellular cholesterol transporter 1)
- REEP1 (receptor accessory protein 1)
- SLC7A8 (solute carrier family 7 member 8)
- TIAM1 (TIAM Rac1 associated GEF 1)
- PICALM (phosphatidylinositol binding clathrin assembly protein)
- RCSD1 (RCSD domain containing 1)
- CTAGE8 (CTAGE family member 8)
- GRIN2C (glutamate ionotropic receptor NMDA type subunit 2C)
- GPR137C (G protein-coupled receptor 137C)
- PROM2 (prominin 2)
- RAVER2 (ribonucleoprotein, PTB binding 2)
- IFT57 (intraflagellar transport 57)
- LRRTM1 (leucine rich repeat transmembrane neuronal 1)
- TEAD1 (TEA domain transcription factor 1)
- KRT222 (keratin 222)
- GHITM (growth hormone inducible transmembrane protein)
- CD164L2 (CD164 molecule like 2)
- PCBP3 (poly(rC) binding protein 3)
- RAC3 (Rac family small GTPase 3)
- CDC42EP4 (CDC42 effector protein 4)
- EEF1A2 (eukaryotic translation elongation factor 1 alpha 2)
- SZRD1 (SUZ RNA binding domain containing 1)
- RYK (receptor like tyrosine kinase)
- HPN (hepsin)
- TBC1D4 (TBC1 domain family member 4)
- SHANK3 (SH3 and multiple ankyrin repeat domains 3)
- PACSIN1 (protein kinase C and casein kinase substrate in neurons 1)
- SMARCC2 (SWI/SNF related BAF chromatin remodeling complex subunit C2)
- PPHLN1 (periphilin 1)
- CLVS1 (clavesin 1)
- LRTM2 (leucine rich repeat transmembrane protein 2)
- RREB1 (ras responsive element binding protein 1)
- FAM53B (family with sequence similarity 53 member B)
- RTN4 (reticulon 4)
- CTAGE6 (CTAGE family member 6)
- RMND5A (required for meiotic nuclear division 5 homolog A)
- RAB6B (RAB6B, member RAS oncogene family)
- VMP1 (vacuole membrane protein 1)
- GABRA4 (gamma-aminobutyric acid type A receptor subunit alpha4)
- CTAGE1 (cutaneous T cell lymphoma-associated antigen 1)
- TBK1 (TANK binding kinase 1)
- CNTN4 (contactin 4)
- MIA2 (MIA SH3 domain ER export factor 2)
- FAM219A (family with sequence similarity 219 member A)
- CHST11 (carbohydrate sulfotransferase 11)
- KCNS1 (potassium voltage-gated channel modifier subfamily S member 1)
- HSPA4 (heat shock protein family A (Hsp70) member 4)
- RNF157 (ring finger protein 157)
- INPP5J (inositol polyphosphate-5-phosphatase J)
- SYT11 (synaptotagmin 11)
- FLYWCH1 (FLYWCH-type zinc finger 1)
- PRPF19 (pre-mRNA processing factor 19)
- LYNX1-SLURP2 (LYNX1-SLURP2 readthrough)
- PC (pyruvate carboxylase)
- NFE2L1 (NFE2 like bZIP transcription factor 1)
- GRM1 (glutamate metabotropic receptor 1)

Set: Striatum RNA M25 Module (Orange) PMID26900923
Study: PMID:26900923
